# BRD-K99749624_linifanib_HA1E_24_h_3.33_um

Organism: Homo sapiens
Source: Harmonizome dataset LINCS L1000 CMAP Signatures of Differentially Expressed Genes for Small Molecules
Set type: small molecule perturbation
Association: gene-small molecule associations by differential expression of gene following small molecule perturbation
Measurement: gene expression by L1000 assay

Increased expression (58):
1060P11.3 ADGRF5 ADGRG6 AKAP12 ALCAM APOE ARID5B CALB1 CCL2 CEACAM6 CELF2 CXADR CXCR4 EDEM1 EDN1 EGF FERMT2 FGFR3 FHL1 FXYD3 GADD45B HACD1 HCLS1 HERC5 ICAM1
KLF9 KRT13 KRT7 LAPTM5 MAGEA3 MAGEA6 MAOA MCAM MT1M MX1 MYBPC1 NDNF NEBL PDE4B PDLIM5 PLAAT3 PRODH RASIP1 RPS6KA2 RRAGD SCGB1A1 SGK1 SLC12A2 SLC1A4 SLC25A4
SLC39A8 TACC2 TFAP2C TMEM47 TPD52 TSPAN13 TSPYL5 VLDLR

Decreased expression (29):
MDFIC, PHLDA1, TIPARP, GALNT6, TMT1A, COL6A1, PCLAF, VCAN, CLEC11A, EGR1, LDLR, PSPH, LYPD1, GZMA, SELENOP, ARL4C, FGL2, RRM2, INSIG1, HOXB2, NR3C1, MAFB, LGALS2, TRD, VEGFA,
FADS1, COL6A2, CAMK2N1, AKR1B10
